# CPC015 A375 6H-tolbutamide-10.0

Organism: Homo sapiens
Source: Enrichr library LINCS L1000 Chem Pert
Set type: genes differentially expressed after treatment with a drug or compound
Resource: https://clue.io/

Up-regulated or higher (23):
- CCN2 (cellular communication network factor 2)
- BHMT2 (betaine--homocysteine S-methyltransferase 2)
- IL16 (interleukin 16)
- ASB4 (ankyrin repeat and SOCS box containing 4)
- ECPAS (Ecm29 proteasome adaptor and scaffold)
- BMP3 (bone morphogenetic protein 3)
- PLEKHH3 (pleckstrin homology, MyTH4 and FERM domain containing H3)
- ADCK2 (aarF domain containing kinase 2)
- ECHDC1 (ethylmalonyl-CoA decarboxylase 1)
- PPP2R5B (protein phosphatase 2 regulatory subunit B'beta)
- CD164 (CD164 molecule)
- DPT (dermatopontin)
- CCKBR (cholecystokinin B receptor)
- KCNK7 (potassium two pore domain channel subfamily K member 7)
- ACO2 (aconitase 2)
- PRDX1 (peroxiredoxin 1)
- HSPA13 (heat shock protein family A (Hsp70) member 13)
- LOC647070
- DEFB1 (defensin beta 1)
- GGA2 (golgi associated, gamma adaptin ear containing, ARF binding protein 2)
- CPSF7 (cleavage and polyadenylation specific factor 7)
- NRF1 (nuclear respiratory factor 1)
- KIAA0319L (KIAA0319 like)

Down-regulated or lower (29):
- NFE2L2 (NFE2 like bZIP transcription factor 2)
- ARHGDIA (Rho GDP dissociation inhibitor alpha)
- ZNF148 (zinc finger protein 148)
- TALDO1 (transaldolase 1)
- DDX19A (DEAD-box helicase 19A)
- HUS1 (HUS1 checkpoint clamp component)
- CREBL2 (cAMP responsive element binding protein like 2)
- ANKRD36BP2 (ankyrin repeat domain 36B pseudogene 2)
- KHDRBS3 (KH RNA binding domain containing, signal transduction associated 3)
- OSGIN1 (oxidative stress induced growth inhibitor 1)
- ITGA2B (integrin subunit alpha 2b)
- GRK6 (G protein-coupled receptor kinase 6)
- NALF2 (NALCN channel auxiliary factor 2)
- KAT7 (lysine acetyltransferase 7)
- QTMAN (queuosine-tRNA mannosyltransferase)
- ZNF821 (zinc finger protein 821)
- KAZN (kazrin, periplakin interacting protein)
- XK (X-linked Kx blood group antigen, Kell and VPS13A binding protein)
- YIPF1 (Yip1 domain family member 1)
- SYDE1 (synapse defective Rho GTPase activating protein 1)
- HFE (homeostatic iron regulator)
- DBP (D-box binding PAR bZIP transcription factor)
- FUBP1 (far upstream element binding protein 1)
- ZSCAN12 (zinc finger and SCAN domain containing 12)
- PTGES (prostaglandin E synthase)
- HSPH1 (heat shock protein family H (Hsp110) member 1)
- TANC2 (tetratricopeptide repeat, ankyrin repeat and coiled-coil containing 2)
- ZYX (zyxin)
- HUNK (hormonally up-regulated Neu-associated kinase)
